Organism: Homo sapiens
Source: DSigDB
Evidence: expression signature from Connectivity Map microarrays

Down in HL60 cells (1):
FLI1

Up in HL60 cells (2):
- PICALM (phosphatidylinositol binding clathrin assembly protein)
- APP (amyloid beta precursor protein)

Up in PC3 cells (8):
- ATM (ATM serine/threonine kinase)
- ATXN7L3B (ataxin 7 like 3B)
- GINS4 (GINS complex subunit 4)
- GNL3L (G protein nucleolar 3 like)
- TRIM16 (tripartite motif containing 16)
- TRMT2B (tRNA methyltransferase 2B)
- XRCC2 (X-ray repair cross complementing 2)
- ZNF652 (zinc finger protein 652)

Compound: edrophonium chloride
